Gene set: ENMD-2076
Species: Homo sapiens
Database: Enrichr library LINCS L1000 Chem Pert Consensus Sigs
Set type: genes differentially expressed after treatment with a drug or compound
Resource: https://maayanlab.cloud/sigcom-lincs/#/Download

Up-regulated or higher (240):
TMPRSS3, NPIPB3, MPST, BAMBI, TSC22D3, SMPDL3A, BTG1, SERPINA1, CITED2, SESN1, OXA1L, MUC5B, SLC4A4, ZMAT3, BBOX1, SPG11, CTSD, TNFSF10, LONP2, TAPBP, CAPN1, TCN1, ANXA4, RPS27L, GSE1,
RARRES1, GPSM3, DCLK1, GABRP, LSS, SCD, SOX9, TPBG, CST1, INSIG1, PROM1, ERBB3, TMEM135, TLR4, BASP1, SDCBP, PLXNB2, TOB1, ORAI3, RTN2, NEU1, PBX1, MARCKSL1, CFB, SLC35E2B,
GPR137B, HIGD2A, MXI1, GPX4, DEPTOR, TP53, PLAAT4, TIMM9, FCGBP, AKR7A2, IRS2, LY75, RAB40B, CCNG1, FRAT1, LRIG1, TRIP6, TARBP1, POU2AF1, ALCAM, DRAM1, MSRB2, TRAPPC6A, CELSR2, SPATA20,
RFX5, COG7, HMG20B, C2CD5, SREBF2, HSD17B11, STC2, HNMT, TBL1X, PIK3IP1, ALDH7A1, REPIN1, PLAC8, DHCR24, SLC16A6, SLC67A1, RRAGD, MAGED1, BCAS3, DDB2, VPS51, LETMD1, SELENBP1, PDZK1IP1, SCAND1,
WDR13, ARHGEF3, PPFIBP2, SH3YL1, MOAP1, AKR7A3, LY96, PIP, EIF2S3, SH3BGRL, TIPARP, EEF1A2, CRABP2, ZHX2, OGT, ARMCX1, GALNT7, CTSG, MINDY1, CUTA, TNFSF4, PFKL, TRIB3, ATP5MC2, EIF4B,
MGLL, MAGED2, WDR6, PIEZO2, CHI3L1, PGLS, PNRC1, BEX1, VAMP1, WWOX, MAFB, PYCARD, PRUNE2, MLPH, DDX17, MUC16, MYB, TFF1, NUPR1, GOLGA8A, RAP2A, IKBKE, LDOC1, ERBB2, FDFT1,
IFITM2, IGFBP2, MS4A3, ATP9A, FGF13, FXYD3, DMXL2, ZNF512B, CRISP3, CXCL12, BAZ2B, ASS1, CCNG2, GMPR2, KCNJ2, PNMA2, AHNAK, TPCN1, CELF2, TOX3, IGBP1, TBC1D4, MVP, GRN, DNPH1,
S100A14, PLK2, KRT8, NPDC1, GSTK1, ZKSCAN1, TSPO, CX3CL1, PAN2, XPC, VAT1, PEG10, CES2, TNS3, SQLE, DNAJC12, SLC12A2, CEACAM5, OSBPL10, RAP1GAP, FHIT, FOXO4, CORO1B, KLHL24, ZNF652,
TBC1D8, APEX1, CP, MSMO1, IL17RB, PLPP2, CDKN1B, CDK5RAP3, HMGCS1, DGLUCY, QPRT, PCMTD2, TMT1A, LRRC8D, FRY, NEBL, NPIPA1, OBSL1, TRIM22, SH3BP4, GAS1, ZNF91, PLEKHB1, TFF3, TRPS1,
VPS13B, GBP2, DDIT4, CXCL10, CTSA, TOX, TST, LY6E, SLC1A1, SLC7A7, SLC2A10, BBS1, ECH1, FDPS, TPP1

Down-regulated or lower (247):
ACOT7, ADAM19, ADIRF, ADK, ADM, AKR1C1, AKR1C2, ALDH1A2, ALDH1A3, ANP32E, AOC3, ARPC5L, ASNSD1, BAG2, BCAP29, BCAT1, BIN1, BIRC5, BMP2, BTG3, BUD23, BZW1, CACYBP, CAV1, CAV2,
CCN1, CCNB1, CCNE1, CCT2, CDC25A, CDC45, CDC6, CDH2, CHEK2, CKB, CLTB, COL4A1, COL5A2, COL6A2, CSRP1, CSRP2, CST6, CTNNAL1, CTNNBL1, CTSZ, CXCL2, CXCL3, CXCL8, DIRAS3, DKK1,
DLC1, DNM1L, DNTTIP2, DONSON, E2F2, EIF1AX, ELK3, ELL2, EMP1, EOGT, F3, FABP4, FERMT2, FGF2, FGFR3, FKBP14, FOSL1, FPGS, FSD1, FXYD1, FXYD6, G0S2, GABPB1, GAL, GATA2,
GEM, GFPT2, GINS1, GINS2, GLIPR1, GLO1, GLRX2, GNLY, GOLT1B, GPM6B, GPN3, GPRC5A, GTF2A2, GZMB, HAT1, HBB, HBEGF, HIGD1A, HOPX, HSD11B1, HSP90AA1, HSPA14, HSPA6, HSPB8, HSPD1,
HSPE1, HSPH1, ID1, ID3, ID4, IDH3A, IGF1, IL11, IL13RA2, IL1A, IL33R, IL6, IPO5, ITGA6, ITGB1BP1, JMJD6, KRR1, KRT5, KRT6A, LAMB3, LAMC2, LCP1, LGALS1, LIF, LPAR1,
LPXN, LRRC17, LRRN3, LSM5, LTBP1, MALL, MCM10, ME2, MMP1, MMP10, MMP12, MMP3, MPP1, MPZL2, MRPL42, MSX1, MT1M, MTREX, MX1, MXRA7, MYBL1, MYBL2, MYCBP, NAMPT, NAT1,
NELL2, NMB, NOLC1, NUP107, NUP155, NUP93, ODC1, P4HA2, PAGE4, PAK1IP1, PCOLCE2, PCSK5, PFKFB3, PGAM1, PGC, PLA2G2A, PLAU, PLAUR, PLEK2, PLOD2, PLTP, PMEPA1, PNP, POLE2, POP1,
PPBP, PPP2R1B, PRKD3, PROCR, PRPF4, PSMA4, PSMC3, PSMC3IP, PSMC6, PSMD1, PSMD13, PSMD14, PSMD2, PTGES3, RANBP1, RBP1, RCAN1, RFC2, RGS2, RPP30, RPP40, S100A2, S100A8, S100A9, SACS,
SAR1A, SCRG1, SEMA3C, SERPINA3, SERPINE1, SFN, SGCB, SMAGP, SMS, SNRPA1, SNRPG, SORBS1, SPARC, SPARCL1, SPP1, SPRR3, SSR1, STEAP1, TAGLN, TBX3, TCF21, TCL1A, TCP1, TFPI2, TGFBI,
TIMP3, TIPIN, TMBIM1, TMEM45A, TMEM51, TNFAIP6, TPST2, TRHDE, TSPAN7, TUBB2A, TUBB3, TUBB4B, TXNDC9, UAP1, UBE2S, UCHL1, UCHL3, UFD1, VBP1, VRK1, WIF1, ZWILCH
